Organism: Homo sapiens
Source: CM4AI KOLF21J CRISPRi Gene Perturbation Atlas, Harmonizome

Up-regulated genes (205):
ABCA9, ABHD18, ADAM2, ADGRG4, ADO, ADSS2, AGK, AGTR1, AGXT2, AIRE, AKNAD1, AKR1B15, ALX4, ANKRD34C, ANKS4B, ANXA8, APOF, ARMH2, ASAP1, ASTL, BAZ2A, BHLHA9, BTBD7, CACNG3, CALHM1,
CALML6, CARD16, CARMIL2, CCDC150, CCDC195, CCDC9B, CCIN, CD22, CD79A, CDC25C, CDK14, CDKN2B, CDX2, CFAP107, CFAP276, CHST5, CIDEA, CIMIP3, CISD2, CLDN16, CLEC4D, CPO, CR2, CRLS1, CYP4A11,
DECR2, DIPK2B, DLX2, DLX3, DUSP19, ELANE, EML1, ENDOD1, ERMN, ERVV-1, F12, F5, FABP9, FBXO6, FGD4, FGF10, FGL1, FKBP1B, FOLH1, FRMD7, FRRS1, FTO, FUT3, FXYD2, GAS2L2,
GFAP, GIPC3, GLIPR1L2, GNA15, GOLGA8T, GP2, GPR151, GPR55, GRIA2, HDAC7, HDGF, HES2, HLA-DQA1, HMGB4, HPGDS, HRK, HSPBAP1, IGFL2, IL1R2, IQCH, IRX1, ITPKC, KCNJ11, KDM4A, KL,
KLK3, KNG1, LAMB4, LGALS9, LITAFD, LRRC24, LRRC31, LRRC43, MAB21L3, MARCHF10, MAX, MOBP, MORN5, MUCL1, MXD1, MYO1G, MYOM2, NHLRC1, NPIPA8, NPY2R, ODF4, OLAH, OR10A4, OR2A25, OR2L2,
OR51I2, OR56A4, OTOR, P2RX2, PAM, PAPOLB, PAX3, PBX1, PCDHA7, PDE4A, PDIK1L, PGM5, PKDREJ, PLA2G4D, PLPP4, PNMA6F, POSTN, POTEI, PPP2R1A, PRR18, PRSS37, PSMA8, QRFP, RAD50, RAX,
RDH8, RGS21, RHOA, RLBP1, RPL37A, RTP4, SCNN1D, SHCBP1L, SIRPB1, SLC10A5, SLC13A2, SLC16A9, SLC22A10, SLC25A52, SLC36A3, SLC38A11, SLC7A4, SLFN14, SLITRK1, SMCO1, SMLR1, SNCB, SPDEF, SPEM1, STPG3,
SUN3, TARM1, TDRD9, TEX38, TGDS, TGS1, TIGIT, TLCD1, TMC2, TMED6, TMEM244, TMEM40, TMEM88, TMPRSS11A, TNFRSF4, TNS4, TRIM24, TRPV5, TUBB1, UBE2U, UBQLNL, UNK, UROD, VN1R1, WDR91,
XCR1, YAE1, ZNF257, ZNF280A, ZNF475

Silenced gene: PARP16
